Gene set: Erbb2 Igf1R Raf1 Samples GSE73628 3
Species: Homo sapiens
Database: Enrichr library RNAseq Automatic GEO Signatures Human
Study: GSE73628
Set type: genes differentially expressed between conditions of a GEO RNA-seq study

Up-regulated or higher (249):
ABHD17C, ABHD2, ABTB1, ABTB3, ACAN, ACOT7, ACP7, ADAM8, ADGRF1, AFAP1L1, AGO2, AKAP12, ALAS1, ALOX15B, ANTXR2, AQP5, ARHGAP12, ARHGAP25, ARHGEF2, ARHGEF4, ARL4C, ASAP2, ASPRV1, ATE1, ATG16L1,
ATOSB, ATP12A, B3GNT2, B3GNT3, BCAP29, BCAR3, BMP2, BMP6, BPGM, CA6, CALB2, CAPN2, CARD11, CCNA1, CD55, CDCP1, CDK17, CDS2, CDYL2, CEACAM1, CEACAM6, CEMIP, CHST6, CLCF1, CLDN10,
CLIC1, CLMP, CRHR1, CRTAM, CSGALNACT2, CTTNBP2NL, CXCR1, CYB5R2, CYP27B1, DAB2, DCLK1, DEPP1, DHRS9, DIO3, DIRAS3, DNAJB9, DNMBP, DUSP10, EDEM1, EDNRA, EEF1A2, EFL1, ELK3, EMP1, ENDOU,
ETV1, ETV4, EVA1A, F2RL1, FERMT1, FGD6, FGF1, FGFBP2, FRMD4B, GABRA2, GDNF, GJB3, GJB4, GJB5, GPAT3, GUCY1B1, HAS2, HBEGF, HMGA2, HPSE, HTR7, IFNGR2, IGF2BP3, IL33R, INPP4B,
IRAK2, ISG20, ITGA2, ITPR1, KBTBD2, KCNJ15, KCNN4, KCTD15, KIAA0040, KLF7, KLK6, KRT18, LBH, LRAT, LRCH3, LRRC8C, LRRFIP1, LY6K, MAFF, MANSC1, MAP4K4, MARK3, MBOAT2, MCTP1, MDGA1,
MEX3C, MICAL2, MLPH, MTAP, MTMR9, NAV1, NAV3, NET1, NGEF, NIBAN2, NOX5, NRIP1, NT5E, NTSR1, NUMB, OSBP2, PADI1, PAEP, PAK6, PDE4B, PGF, PGM2L1, PHC2, PI15, PI3,
PIK3CD, PITPNC1, PLAU, PLAUR, PLEK2, PLEKHM1, PMP22, PNMA2, PNP, PNPLA8, POU2F1, POU2F2, PRKCD, PRSS22, PTAFR, PTK6, PTPN12, PTPN22, PTPRE, PYGB, RAC2, RAF1, RAPH1, RASA1, RASA2,
RASA3, RASSF8, RCOR1, RFFL, RHOF, RICTOR, RIPK1, RNF24, ROBO4, RORB, RPS6KA2, RTKN2, S100A7, SACK1A, SCNN1D, SDC1, SDC4, SDR16C5, SEC24D, SELENOS, SEMA4B, SERPINB1, SERPINB2, SGMS2, SH3KBP1,
SH3PXD2A, SHC4, SLC1A1, SLC26A9, SLC37A2, SLC5A1, SLC9A2, SLK, SMAGP, SMOX, SNTB1, SNX9, SPP1, SPRED2, SPRR2D, SPRY2, SPRY4, SREK1IP1, SRMS, STC1, STRA6, SYNE3, SYNJ2, SYTL5, TAGLN3,
TAOK1, TGFA, TM4SF1, TMCC3, TMEM158, TMEM169, TMPRSS4, TMX4, TNFRSF11B, TNS4, TRIM8, TSC22D1, TSPAN18, TTC9, UBASH3B, VANGL1, VASP, WNT9A, WWTR1, ZMYND8, ZNF365, ZNF710, ZPLD1, ZXDB

Down-regulated or lower (250):
LGR5, PLEKHA7, RFX2, LRRN1, ABHD4, C10orf67, YTHDC1, PLPP1, HSPB8, FILIP1L, WWC1, FGFR2, TP53AIP1, ZFAND2A, CLASP1, KANK4, TSPYL2, PCDH19, COASY, TIAM2, DEPDC7, GOPC, SYBU, DNAJA4, ZSCAN31,
ACKR3, CXCL2, SLC27A2, CMKLR2, MATN2, PREPL, BOC, LOX, EIF4A2, TRIM22, EFNA5, COG4, EPSTI1, ATF3, NOCT, FLAD1, EPHX2, RAD52, PLCH1, SESN1, IFRD1, CYP1B1, STOX2, CITED2, PLD6,
SAA2, HSPA6, HSPA1A, IFIT5, USP2, WHRN, MTUS1, SKP2, RP11-385D13.1, SLC2A12, CDIP1, SERPINB13, FBXW10, HSP90AA1, STAT3, INTU, DNAJB1, CHORDC1, ABCD3, HSPA7, GRAMD2B, GBP1, SCD5, GABRE, RAB24,
ANGPTL7, CTTNBP2, FOSL2, HDHD3, HS6ST1, KCNJ5, ETV7, NXF1, RETREG1, RAB7B, FIGN, TMT1A, FKBP4, NAP1L2, CFB, STAT2, PCYOX1L, STEAP4, PER1, TSPYL4, ZNF608, CSRP2, DNAJC6, EPHX1, FBXO22,
KLHL13, CORO6, SLC47A2, EPHA4, PDE4DIP, APCDD1, TNFAIP2, NADSYN1, AMOT, ALDH4A1, MAP3K14, ANKRD13A, PLEKHG4B, FSTL4, COL27A1, SPECC1, DNAJA1, TRIM5, FAM13C, ENGASE, MRTFA, GBP6, KRT16P5, TRIM16L, SKIC2,
CLIP4, NAV2, RP11-152F13.13, CA2, XPC, PSTPIP2, PAMR1, PROM1, CALHM5, HSPA1B, FBXW7, IGFBP5, DUSP14, EPHA3, DAPK1, TRAFD1, PARP9, FBXW10B, ACTBL2, ADM, TNS3, NOTCH1, FDXR, KMO, PER3,
SMO, DTX2, ELF3, SSBP2, PRPF39, CCL28, SOSTDC1, GOLGA2P7, FRMD4A, POLH, TCF4, ARRDC4, ZNF711, EDN1, TRIM6, NEFL, SEMA5B, TRMT44, SLC34A2, HSPH1, SOX6, STIM2, ESR1, KANK1, CCL2,
ZDHHC8BP, CRYAB, COBLL1, PLEKHA6, CROT, CASK, HSPD1, MTSS2, MITF, CYB561A3, STARD13, FH, KDM4A, AMOTL2, LIMD1, LDB1, TLL1, ASAP3, KITLG, LXN, ICOSLG, STARD5, CASP1, NEFM, KIAA1671,
DOCK8, RECK, PAQR7, RASD2, MYO1B, SOD2, SESN2, SYNM, PLEKHS1, RARB, ACSL1, MYH10, DTX4, PIK3C2B, EGLN3, FBXO32, INPPL1, PLK2, LRRC56, PIP5K1A, PCSK5, ABCB1, GASK1B, GFOD1, REPIN1,
LIMCH1, HSPA4L, ST6GAL1, CXCL12, DNAJC1, IPPK, SYNPO2, SAA1, SYTL2, GRHPR, ARHGAP10, SLC30A10, FGF11, FERMT3, DNAJB4, ST6GALNAC5, CYFIP2, SULT1E1, AKR1A1, LZTS1, DLC1, GRAMD2A, EPGN, LIMK2, CNDP2
